Organism: Homo sapiens
Source: Enrichr library LINCS L1000 Chem Pert
Set type: genes differentially expressed after treatment with a drug or compound
Resource: https://clue.io/

Up-regulated or higher (51):
- ACTL7B (actin like 7B)
- ACTL8 (actin like 8)
- AHSA1 (activator of HSP90 ATPase activity 1)
- AIF1 (allograft inflammatory factor 1)
- ARHGAP28 (Rho GTPase activating protein 28)
- ASIC2 (acid sensing ion channel subunit 2)
- ASMT (acetylserotonin O-methyltransferase)
- ATG4A (autophagy related 4A cysteine peptidase)
- ATP2B2 (ATPase plasma membrane Ca2+ transporting 2)
- ATP6V0C (ATPase H+ transporting V0 subunit c)
- BAHD1 (bromo adjacent homology domain containing 1)
- BAIAP2 (BAR/IMD domain containing adaptor protein 2)
- BMP7 (bone morphogenetic protein 7)
- BRD4 (bromodomain containing 4)
- C11orf71 (chromosome 11 open reading frame 71)
- C6orf47 (chromosome 6 open reading frame 47)
- C6orf62 (chromosome 6 open reading frame 62)
- CAP2 (cyclase associated actin cytoskeleton regulatory protein 2)
- CCDC59 (coiled-coil domain containing 59)
- CENPS (centromere protein S)
- CEP85 (centrosomal protein 85)
- CETN2 (centrin 2)
- CHST3 (carbohydrate sulfotransferase 3)
- CLEC4A (C-type lectin domain family 4 member A)
- COPZ2 (coat protein complex I subunit zeta 2)
- CREM (cAMP responsive element modulator)
- CRLF2 (cytokine receptor like factor 2)
- CROCC (ciliary rootlet coiled-coil, rootletin)
- CSNK1G1 (casein kinase 1 gamma 1)
- DICER1 (dicer 1, ribonuclease III)
- EHD3 (EH domain containing 3)
- EPB41L2 (erythrocyte membrane protein band 4.1 like 2)
- EZH2 (enhancer of zeste 2 polycomb repressive complex 2 subunit)
- FBXO9 (F-box protein 9)
- FGFR4 (fibroblast growth factor receptor 4)
- FN1 (fibronectin 1)
- GAPDH (glyceraldehyde-3-phosphate dehydrogenase)
- HEMK1 (HemK methyltransferase 1, mitochondrial release factors N(5)-glutamine)
- HOMER2 (homer scaffold protein 2)
- HSPG2 (heparan sulfate proteoglycan 2)
- INO80B (INO80 complex subunit B)
- KIF5C (kinesin family member 5C)
- MELK (maternal embryonic leucine zipper kinase)
- NOSIP (nitric oxide synthase interacting protein)
- PGRMC1 (progesterone receptor membrane component 1)
- PRCP (prolylcarboxypeptidase)
- PTK2B (protein tyrosine kinase 2 beta)
- SMNDC1 (survival motor neuron domain containing 1)
- SYNGR3 (synaptogyrin 3)
- TCERG1 (transcription elongation regulator 1)
- TMCC1 (transmembrane and coiled-coil domain family 1)

Down-regulated or lower (36):
- ABR (ABR activator of RhoGEF and GTPase)
- ADAMTS7 (ADAM metallopeptidase with thrombospondin type 1 motif 7)
- ADCY9 (adenylate cyclase 9)
- ADH5 (alcohol dehydrogenase 5 (class III), chi polypeptide)
- ANO10 (anoctamin 10)
- CACNA1I (calcium voltage-gated channel subunit alpha1 I)
- CALU (calumenin)
- CANX (calnexin)
- CARMIL1 (capping protein regulator and myosin 1 linker 1)
- CDK10 (cyclin dependent kinase 10)
- CHCHD7 (coiled-coil-helix-coiled-coil-helix domain containing 7)
- CLCA2 (chloride channel accessory 2)
- CLIP1 (CAP-Gly domain containing linker protein 1)
- CTTN (cortactin)
- EPHX2 (epoxide hydrolase 2)
- GRK6 (G protein-coupled receptor kinase 6)
- H2BC8 (H2B clustered histone 8)
- HFE (homeostatic iron regulator)
- IGF2R (insulin like growth factor 2 receptor)
- IGFALS (insulin like growth factor binding protein acid labile subunit)
- IPO7 (importin 7)
- PBX1 (PBX homeobox 1)
- PDE4DIP (phosphodiesterase 4D interacting protein)
- PEG3 (paternally expressed 3)
- PMEPA1 (prostate transmembrane protein, androgen induced 1)
- PPFIBP2 (PPFIB scaffold protein 2)
- PPIA (peptidylprolyl isomerase A)
- PRKCI (protein kinase C iota)
- PTPRC (protein tyrosine phosphatase receptor type C)
- RAB3GAP2 (RAB3 GTPase activating non-catalytic protein subunit 2)
- SLC17A7 (solute carrier family 17 member 7)
- STX4 (syntaxin 4)
- TDRD3 (tudor domain containing 3)
- ZKSCAN4 (zinc finger with KRAB and SCAN domains 4)
- ZNF821 (zinc finger protein 821)
- ZP2 (zona pellucida glycoprotein 2)

Gene list: CPC008 A375 6H-vu0365121-1-10.0
